Organism: Homo sapiens
Source: Enrichr library Proteomics Drug Atlas 2023
Set type: proteins whose abundance changes after treatment with a compound
Resource: https://www.nature.com/articles/s41587-022-01539-0

Up-regulated or higher (145):
- DNAJB4 (DnaJ heat shock protein family (Hsp40) member B4)
- XRCC5 (X-ray repair cross complementing 5)
- IFRD1 (interferon related developmental regulator 1)
- SPATA13 (spermatogenesis associated 13)
- ADAM22 (ADAM metallopeptidase domain 22)
- AEN (apoptosis enhancing nuclease)
- PIM1 (Pim-1 proto-oncogene, serine/threonine kinase)
- IGFBP2 (insulin like growth factor binding protein 2)
- TRAF4 (TNF receptor associated factor 4)
- IP6K2 (inositol hexakisphosphate kinase 2)
- CYP4F11 (cytochrome P450 family 4 subfamily F member 11)
- HBA1 (hemoglobin subunit alpha 1)
- QSOX1 (quiescin sulfhydryl oxidase 1)
- CHST3 (carbohydrate sulfotransferase 3)
- MAP1LC3B2 (microtubule associated protein 1 light chain 3 beta 2)
- FOSL1 (FOS like 1, AP-1 transcription factor subunit)
- INHBA (inhibin subunit beta A)
- ZYX (zyxin)
- LAMC2 (laminin subunit gamma 2)
- PCBD1 (pterin-4 alpha-carbinolamine dehydratase 1)
- ABHD4 (abhydrolase domain containing 4, N-acyl phospholipase B)
- ABCA3 (ATP binding cassette subfamily A member 3)
- HSPA6 (heat shock protein family A (Hsp70) member 6)
- HMOX1 (heme oxygenase 1)
- PIP (prolactin induced protein)
- CLU (clusterin)
- SLC35F3 (solute carrier family 35 member F3)
- KMT2B (lysine methyltransferase 2B)
- PLEK (pleckstrin)
- TIMP3 (TIMP metallopeptidase inhibitor 3)
- SRXN1 (sulfiredoxin 1)
- HSPA1A (heat shock protein family A (Hsp70) member 1A)
- F2 (coagulation factor II, thrombin)
- DUOX1 (dual oxidase 1)
- PON3 (paraoxonase 3)
- MED4 (mediator complex subunit 4)
- SERPINB8 (serpin family B member 8)
- NOTCH3 (notch receptor 3)
- ALAS1 (5'-aminolevulinate synthase 1)
- MYC (MYC proto-oncogene, bHLH transcription factor)
- ZNF587B (zinc finger protein 587B)
- MREG (melanoregulin)
- ARMCX5 (armadillo repeat containing X-linked 5)
- CHKB (choline kinase beta)
- DCHS2 (dachsous cadherin-related 2)
- IGFBP5 (insulin like growth factor binding protein 5)
- TRIB3 (tribbles pseudokinase 3)
- PCBD2 (pterin-4 alpha-carbinolamine dehydratase 2)
- SESN2 (sestrin 2)
- GCLC (glutamate-cysteine ligase catalytic subunit)
- SPAG17 (sperm associated antigen 17)
- CDCA3 (cell division cycle associated 3)
- KIAA0825 (KIAA0825)
- OGFRL1 (opioid growth factor receptor like 1)
- BAG3 (BAG cochaperone 3)
- RND3 (Rho family GTPase 3)
- FJX1 (four-jointed box kinase 1)
- DENND2D (DENN domain containing 2D)
- LAMB3 (laminin subunit beta 3)
- GSTA1 (glutathione S-transferase alpha 1)
- TP73 (tumor protein p73)
- CROCC2 (ciliary rootlet coiled-coil, rootletin family member 2)
- VTN (vitronectin)
- MCL1 (MCL1 apoptosis regulator, BCL2 family member)
- FHIT (fragile histidine triad diadenosine triphosphatase)
- UPP1 (uridine phosphorylase 1)
- ZNF114 (zinc finger protein 114)
- LEPROTL1 (leptin receptor overlapping transcript like 1)
- HERPUD1 (homocysteine inducible ER protein with ubiquitin like domain 1)
- PRG4 (proteoglycan 4)
- CCDC158 (coiled-coil domain containing 158)
- HAL (histidine ammonia-lyase)
- SERPINE1 (serpin family E member 1)
- SEC61B (SEC61 translocon subunit beta)
- THBS1 (thrombospondin 1)
- TMC7 (transmembrane channel like 7)
- PLIN2 (perilipin 2)
- RAP1B (RAP1B, member of RAS oncogene family)
- FN1 (fibronectin 1)
- DNAJB1 (DnaJ heat shock protein family (Hsp40) member B1)
- GCLM (glutamate-cysteine ligase modifier subunit)
- NCKAP1L (NCK associated protein 1 like)
- CHAC1 (ChaC glutathione specific gamma-glutamylcyclotransferase 1)
- SOX12 (SRY-box transcription factor 12)
- SBSN (suprabasin)
- LATS2 (large tumor suppressor kinase 2)
- HIPK1 (homeodomain interacting protein kinase 1)
- F5 (coagulation factor V)
- SNAPC1 (small nuclear RNA activating complex polypeptide 1)
- TMC4 (transmembrane channel like 4)
- IRS2 (insulin receptor substrate 2)
- JUN (Jun proto-oncogene, AP-1 transcription factor subunit)
- TGFB1 (transforming growth factor beta 1)
- TMEM97 (transmembrane protein 97)
- NIBAN1 (niban apoptosis regulator 1)
- COL1A1 (collagen type I alpha 1 chain)
- FAM107B (family with sequence similarity 107 member B)
- H1-5 (H1.5 linker histone, cluster member)
- AZGP1 (alpha-2-glycoprotein 1, zinc-binding)
- TROAP (trophinin associated protein)
- TMUB1 (transmembrane and ubiquitin like domain containing 1)
- ARHGAP22 (Rho GTPase activating protein 22)
- TTC17 (tetratricopeptide repeat domain 17)
- FAM53C (family with sequence similarity 53 member C)
- C2CD3 (C2 domain containing 3 centriole elongation regulator)
- SERPINH1 (serpin family H member 1)
- PEX2 (peroxisomal biogenesis factor 2)
- COL14A1 (collagen type XIV alpha 1 chain)
- C1QTNF3 (C1q and TNF related 3)
- DOP1A (DOP1 leucine zipper like protein A)
- ZFP36L1 (ZFP36 like 1 zinc finger CCCH-type)
- TACC3 (transforming acidic coiled-coil containing protein 3)
- TUFT1 (tuftelin 1)
- OTUD5 (OTU deubiquitinase 5)
- TTC14 (tetratricopeptide repeat domain 14)
- RNF145 (ring finger protein 145)
- ADCY10 (adenylate cyclase 10)
- HSPA8 (heat shock protein family A (Hsp70) member 8)
- IGFBP3 (insulin like growth factor binding protein 3)
- TSPYL2 (TSPY like 2)
- KIAA0513 (KIAA0513)
- CTSL (cathepsin L)
- FLNC (filamin C)
- CPN1 (carboxypeptidase N subunit 1)
- DENND3 (DENN domain containing 3)
- PPP1R15A (protein phosphatase 1 regulatory subunit 15A)
- ALPK3 (alpha kinase 3)
- CCN2 (cellular communication network factor 2)
- TRIML2 (tripartite motif family like 2)
- ZNRF1 (zinc and ring finger 1)
- ZDHHC21 (zDHHC palmitoyltransferase 21)
- PSMC1 (proteasome 26S subunit, ATPase 1)
- NF1 (neurofibromin 1)
- CREG1 (cellular repressor of E1A stimulated genes 1)
- CPA4 (carboxypeptidase A4)
- FITM2 (fat storage inducing transmembrane protein 2)
- XBP1 (X-box binding protein 1)
- RAD51 (RAD51 recombinase)
- DNLZ (DNL-type zinc finger)
- SLC61A1 (solute carrier family 61 member 1)
- SMTN (smoothelin)
- RNF6 (ring finger protein 6)
- TMOD2 (tropomodulin 2)
- OTC (ornithine transcarbamylase)
- LAMA3 (laminin subunit alpha 3)

Down-regulated or lower (146):
JDP2, ABAT, NUTF2, KLHL5, GTF3C6, NDUFAB1, SLC35A4, ENDOV, GLRX5, MOB2, SORL1, PAFAH1B2, SOX4, COL6A3, IFIT1, DPY30, SASH1, B2M, SLC35A3, RBM41, PIEZO2, TOMM7, TST, MED29, LSM5,
MFAP3, PTMA, NDUFB11, PPP1R11, SP100, GON7, CYB5A, SNCA, SIRT3, MGRN1, FAM171A2, AOC1, MAST3, YAF2, SH3BGRL, OSGEPL1, ATRN, TXN2, H3C1, SMPD1, ZNF428, SEMA4D, PBX3, VWA1, OMA1,
CACNA2D2, BLOC1S1, PMF1, CALU, AMFR, ABRACL, PLEKHA6, KRAS, SP140L, POLR2I, NFKBIA, GRK5, PSMG4, SLC25A30, GAS2L1, SLC22A23, RCN2, SORT1, FAR2, AMACR, TBC1D25, FAAH, NUDT6, DXO, COA5,
ALAD, PRKCQ, PGGT1B, RNF17, SYT7, PRKX, LYPLA2, FGD1, COXFA4, PAK5, GAB1, MAPK12, RAB27B, KDM5B, ZDHHC23, ATP5F1D, AXIN1, MKX, ANKRD27, TTC7A, TATDN2, ALKBH7, MPC2, MYL6, SLC1A3,
VAMP2, ZNF362, PLA2G15, ARVCF, ATP6V0C, FCHSD2, TFDP2, SRD5A3, CEMIP, CIAO2B, DCAF16, NECTIN1, PAIP2, CDC34, FAM120C, NCOR1, EPN3, SYTL1, PTMS, CENPH, SLC2A13, SNRNP35, MRPS18C, PLCL2, LIMCH1,
ARAP2, S100A2, HFM1, NKAP, RTL8C, ATP23, NDUFA3, PDCD4, RTEL1, THSD4, SLC25A36, BCAM, GLDC, RWDD1, CD9, DDT, ADGRF1, ENO1, RPE, PLXNB1, WASHC3

Gene list: MRS 2578
